# COPS3

Organism: Homo sapiens
Source: Harmonizome dataset CM4AI KOLF21J CRISPRi Gene Perturbation Atlas
Set type: gene perturbation
Association: gene-gene perturbation associations by differential expression of gene A following perturbation of gene B
Measurement: gene expression by RNA-seq

COP9 signalosome subunit 3. The protein encoded by this gene possesses kinase activity that phosphorylates regulators involved in signal transduction. It phosphorylates I kappa-Balpha, p105, and c-Jun. It acts as a docking site for complex-mediated phosphorylation. The gene is located within the Smith-Magenis syndrome region on chromosome 17. Two transcript variants encoding different isoforms have been found for this gene. [provided by RefSeq, Nov 2010] (NCBI Entrez Gene Database, 8533)

Increased expression (244):
TMEM176A, TUBB8, GABRA4, CIITA, TAS2R1, TAS2R8, GYPE, MFAP5, GPR20, ALPK2, BIRC7, FOLR2, MEI1, GFAP, NXPH3, MUC6, PRSS41, PCDHB9, DDN, NOD2, NRAP, DSG4, DSG3, CACNA1I, ADAMTSL5,
GADL1, NMUR2, RTP1, KIAA1755, STAP1, DDX53, PCDHGA12, DYRK3, GRM6, NPR3, ABRA, CYP27B1, ATP1A4, ASGR2, BSX, GNAT3, SLC28A2, TTLL8, CRIP1, YY2, AVP, PRDM16, STARD6, SULT6B1, DBH,
NANOS3, CATSPERT, SLC2A2, ADRB1, GC, XKR3, OR52E5, SELL, F5, ABCA8, OR7D2, PARVG, FMO2, SRGN, SPI1, SCPPPQ1, ADAMTSL4-AS2, SPMIP3, CFAP206, MYOCOS, TMEM275, DEFB108B, SPATS1, BEND4, GPR35,
NPIPB8, NR0B1, PCDHA2, CAPN14, LIPJ, LOX, UPK3B, SLC6A19, ENPP6, LILRA6, LIPH, BSND, CLDN5, IRF4, TEX101, OR2L5, ARHGEF38, ZIC4, CXCL11, MSX2, FCER2, HPR, THPO, DAO, TNFRSF14,
PPBP, WNT7B, ZNF132, FNDC1, EBF2, PCDHGB1, VAX2, SVOP, VMO1, CPO, TBX1, FCN3, MAGEB17, FOSB, ITGA11, MAT1A, TMIGD3, NUTM2A, ZFP92, SMKR1, SIAH3, GABRR1, ALDH3B2, GPR119, TDRD10,
TMEM207, TBC1D10C, LRRIQ3, DHH, PTGIR, CNGB3, GRK7, RSPH10B2, SYNE3, POF1B, ERICH4, P2RX3, ITGB3, LKAAEAR1, APOL1, SH2D1B, RHAG, ITPKA, HHLA2, NYX, LDLRAD1, CLCNKA, ADRA1A, SIGLEC1, TCN1,
CPLX2, SSX3, AHSG, SERPINB8, ASCL1, FGF16, RNF224, EPO, HTR1B, B4GALNT2, GPR62, ZIM2, HAND2, PGR, SFN, NPAS4, BCL2L10, GTF3A, COQ2, PTX3, SPATA32, CSRNP1, FTH1, ESYT2, PCDHGB6,
UPRT, MFN1, ZBTB8A, HES6, RNF121, RFX2, NEFM, FBF1, IL4I1, SERPINI2, ATP10B, YME1L1, GAMT, GRPR, B3GALNT2, GALNT3, AOC3, MPRIP, TTC23L, CAMSAP3, MBLAC1, SLC5A9, DOCK7, L3MBTL1, ANTXR2,
YY1, RAPGEF1, VRK3, ZYX, LYSMD3, MRRF, ZNF879, L1CAM, CDK2, GFER, C2orf69, COL6A1, KDM4C, ERI3, PDCD6IP, MOAP1, CGNL1, CEP70, GLT8D2, RASSF2, BEND6, RWDD4, MCPH1, MTMR12, CDK6,
MATR3, GAS1, GAGE10, SLC8A2, TMEFF2, PDPN, FICD, TUB, FADS6, ADAM21, CBR3, ELAVL3, LIME1, GLIS1, ATG4A, FAM78A, CHD5, ACAD10, FUS

Decreased expression (114):
- KLK8 (kallikrein related peptidase 8)
- ELF4 (E74 like ETS transcription factor 4)
- CA7 (carbonic anhydrase 7)
- RANBP1 (RAN binding protein 1)
- ID3 (inhibitor of DNA binding 3)
- RASSF5 (Ras association domain family member 5)
- RASSF8 (Ras association domain family member 8)
- IFT122 (intraflagellar transport 122)
- C19orf84 (chromosome 19 open reading frame 84)
- TAF1A (TATA-box binding protein associated factor, RNA polymerase I subunit A)
- MADCAM1 (mucosal vascular addressin cell adhesion molecule 1)
- HEYL (hes related family bHLH transcription factor with YRPW motif like)
- FAM86B2 (family with sequence similarity 86 member B2)
- ELF3 (E74 like ETS transcription factor 3)
- RUNDC1 (RUN domain containing 1)
- HLA-DOA (major histocompatibility complex, class II, DO alpha)
- ACBD4 (acyl-CoA binding domain containing 4)
- TRIL (TLR4 interactor with leucine rich repeats)
- SRL (sarcalumenin)
- FAM228A (family with sequence similarity 228 member A)
- OR51M1 (olfactory receptor family 51 subfamily M member 1)
- RP1L1 (RP1 like 1)
- FAM194C (family with sequence similarity 194 member C)
- CDH6 (cadherin 6)
- SERPINA10 (serpin family A member 10)
- ABHD15 (abhydrolase domain containing 15)
- CD19 (CD19 molecule)
- LRRC66 (leucine rich repeat containing 66)
- CNTFR (ciliary neurotrophic factor receptor)
- OR2A25 (olfactory receptor family 2 subfamily A member 25)
- DNAI2 (dynein axonemal intermediate chain 2)
- ZNF469 (zinc finger protein 469)
- AMBP (alpha-1-microglobulin/bikunin precursor)
- SH2D6 (SH2 domain containing 6)
- MMRN2 (multimerin 2)
- LPA (lipoprotein(a))
- DYNLL1 (dynein light chain LC8-type 1)
- C3orf49 (chromosome 3 open reading frame 49)
- SIM1 (SIM bHLH transcription factor 1)
- ACOX2 (acyl-CoA oxidase 2)
- GIPC3 (GIPC PDZ domain containing family member 3)
- SLC13A5 (solute carrier family 13 member 5)
- RELN (reelin)
- C19orf67 (chromosome 19 open reading frame 67)
- AMH (anti-Mullerian hormone)
- FAM209B (family with sequence similarity 209 member B)
- FLRT3 (fibronectin leucine rich transmembrane protein 3)
- KCTD11 (potassium channel tetramerization domain containing 11)
- ZNF416 (zinc finger protein 416)
- HLA-DMB (major histocompatibility complex, class II, DM beta)
- KXD1 (KxDL motif containing 1)
- COMMD5 (COMM domain containing 5)
- COPS3 (COP9 signalosome subunit 3)
- MLEC (malectin)
- XKR7 (XK related 7)
- FN3K (fructosamine 3 kinase)
- PSD4 (pleckstrin and Sec7 domain containing 4)
- SULT1C4 (sulfotransferase family 1C member 4)
- HSPA1A (heat shock protein family A (Hsp70) member 1A)
- LGALS3 (galectin 3)
- MAP2K3 (mitogen-activated protein kinase kinase 3)
- RALGPS2 (Ral GEF with PH domain and SH3 binding motif 2)
- PODXL2 (podocalyxin like 2)
- SLC7A6OS (solute carrier family 7 member 6 opposite strand)
- PRXL2B (peroxiredoxin like 2B)
- HNRNPUL2 (heterogeneous nuclear ribonucleoprotein U like 2)
- STUM (stum, mechanosensory transduction mediator homolog)
- PLCG2 (phospholipase C gamma 2)
- EEF2KMT (eukaryotic elongation factor 2 lysine methyltransferase)
- BORCS8 (BLOC-1 related complex subunit 8)
- CMTM6 (CKLF like MARVEL transmembrane domain containing 6)
- PTCH1 (patched 1)
- CYP3A5 (cytochrome P450 family 3 subfamily A member 5)
- ZNF619 (zinc finger protein 619)
- INTS9 (integrator complex subunit 9)
- FGF12 (fibroblast growth factor 12)
- SLC25A28 (solute carrier family 25 member 28)
- MTF2 (metal response element binding transcription factor 2)
- TNFSF11 (TNF superfamily member 11)
- C5orf63 (chromosome 5 open reading frame 63)
- MASTL (microtubule associated serine/threonine kinase like)
- GMEB2 (glucocorticoid modulatory element binding protein 2)
- CTDSP2 (CTD small phosphatase 2)
- ARID5A (AT-rich interaction domain 5A)
- PLXDC1 (plexin domain containing 1)
- BBOF1 (basal body orientation factor 1)
- CDH18 (cadherin 18)
- CATSPERQ (catsper channel auxiliary subunit theta)
- PEPD (peptidase D)
- MINK1 (misshapen like kinase 1)
- COG1 (component of oligomeric golgi complex 1)
- GOPC (golgi associated PDZ and coiled-coil motif containing)
- SYPL2 (synaptophysin like 2)
- TAFA1 (TAFA chemokine like family member 1)
- WDR81 (WD repeat domain 81)
- ATP2A1 (ATPase sarcoplasmic/endoplasmic reticulum Ca2+ transporting 1)
- KDM6B (lysine demethylase 6B)
- CRKL (CRK like proto-oncogene, adaptor protein)
- TMEM231 (transmembrane protein 231)
- SSR3 (signal sequence receptor subunit 3)
- DHFR (dihydrofolate reductase)
- GPATCH4 (G-patch domain containing 4 (gene/pseudogene))
- TEX261 (testis expressed 261)
- SNRNP27 (small nuclear ribonucleoprotein U4/U6.U5 subunit 27)
- ZNF660 (zinc finger protein 660)
- IFI27 (interferon alpha inducible protein 27)
- CCNP (cyclin P)
- MTFR1 (mitochondrial fission regulator 1)
- EID2B (EP300 interacting inhibitor of differentiation 2B)
- GBF1 (golgi brefeldin A resistant guanine nucleotide exchange factor 1)
- MAP3K21 (mitogen-activated protein kinase kinase kinase 21)
- DDX59 (DEAD-box helicase 59)
- EPM2A (EPM2A glucan phosphatase, laforin)
- CHRM3 (cholinergic receptor muscarinic 3)
